Organism: Homo sapiens
Source: Harmonizome dataset CM4AI KOLF21J CRISPRi Gene Perturbation Atlas
Set type: gene perturbation
Association: gene-gene perturbation associations by differential expression of gene A following perturbation of gene B
Measurement: gene expression by RNA-seq

Increased expression (236):
COX7B, ZNF503, SCG2, HPCAL4, SERPINA10, OR8A1, CELF3, PLIN4, TRIM15, ADRB2, MUC1, TSGA13, SLC5A7, HTR6, CAPN14, HDX, CD300LG, ZRANB3, ZNF98, KLHL35, PIGZ, PLEKHG7, COL20A1, CD5, RBM19,
UGT1A9, NDST4, SERPINE3, UBE2U, GCKR, CXCL2, ADAMTSL5, B3GALT2, C1orf141, C9orf152, PSCA, CD68, SYCE3, GMNC, CA1, GPR21, PGBDF, CXorf65, PAX7, EPHX1, SSMEM1, MUSK, NEU4, GABRA4, SSTR5,
TNFSF18, TNFSF10, S100A7, CTXND1, SMIM36, KYAT1, IRAG2, ALDOB, DDC, AANAT, ASB11, LMNTD2, ZNF585B, GPR37L1, LY6H, GPRASP3, PLAAT2, TMEM238L, H3C14, OR52P1, HOATZ, DNAAF6, TEX13C, H2AC1, CGB3,
TMEM266, RTL5, RTL9, IMPG1, UGT2B7, GATA3, SLAMF1, BHLHA9, IL5, TEX53, MSX1, TMEM233, LDHAL6A, TNFRSF19, TEX101, GIGYF1, KLHL33, PRRT1, AMY2A, ZG16B, LRRN4CL, LTA, DLK1, PABPC1L2B, OOSP1,
PTH, TACR2, SBSN, S100G, FOXI2, PCDHA2, ACSM4, CST7, EFCAB3, BTNL3, ARR3, FAM222B, CYSLTR1, MAP3K19, KLF1, JSRP1, PLET1, SPINK9, CLDN34, RGSL1, TMEM54, ZMYND15, CHRFAM7A, OR3A1, LRRC32,
MORC1, PCDHGB5, CCL24, KLHL41, GAGE10, OXGR1, MAB21L1, GABRR1, ISLR, MOG, TRIM7, CYP2D6, LDLRAD1, SIPA1L1, POU4F3, POU4F1, KLHDC1, GBX1, ZPBP, ART4, SH2D1B, CLEC4A, ISL1, HELT, P2RX6,
SPATA9, CHRNA2, CHRNA6, VSTM1, PIP, NT5DC4, DAW1, IBSP, SLC36A3, SHOX, SGIP1, PCDHGA12, PRSS21, EBI3, NPR3, CD3E, PSD2, ZFX, ANKRD30A, APOA5, OR6J1, CLEC2A, BLOC1S3, NWD2, NCCRP1,
OXT, GINM1, TAS2R13, ACOT12, UTRN, SPHK1, KLLN, FAM216B, LOC105378220, GPAT2, NLRP8, PRAP1, PPEF2, CARNS1, ZBED6, CD8A, APOL3, TEX38, KCNJ15, TTC36, CYP2C19, MLC1, ALOX5AP, PGM5, SDSL,
DDX4, OR14A16, CCDC178, CGREF1, ZNF721, FHIT, CLEC4C, ALG10B, BMP8B, CIMAP1D, LGALS7B, GCLM, FKBP10, CCL25, ADD3, TIMMDC1, UBE2B, COMMD10, DMXL2, RAB42, SYNGR2, TCEAL9, ATP2A2, CCT3, PSME3IP1,
PHKA1, UNG, ZNF746, DGLUCY, INTS7, TIMM29, YARS1, SFT2D1, STK3, PGM3, USP43

Decreased expression (112):
- MINAR2 (membrane integral NOTCH2 associated receptor 2)
- MYRF (myelin regulatory factor)
- PPP1R18 (protein phosphatase 1 regulatory subunit 18)
- NOL3 (nucleolar protein 3)
- SFTPD (surfactant protein D)
- PTGER4 (prostaglandin E receptor 4)
- ZNF324 (zinc finger protein 324)
- B3GNT9 (UDP-GlcNAc:betaGal beta-1,3-N-acetylglucosaminyltransferase 9)
- RASSF7 (Ras association domain family member 7)
- GALR3 (galanin receptor 3)
- KISS1R (KISS1 receptor)
- TCEAL5 (transcription elongation factor A like 5)
- MYL5 (myosin light chain 5)
- GMPPB (GDP-mannose pyrophosphorylase B)
- KBTBD12 (kelch repeat and BTB domain containing 12)
- DENR (density regulated re-initiation and release factor)
- AP4S1 (adaptor related protein complex 4 subunit sigma 1)
- CRB2 (crumbs cell polarity complex component 2)
- P2RY8 (P2Y receptor family member 8)
- SMIM38 (small integral membrane protein 38)
- MELTF (melanotransferrin)
- OTOA (otoancorin)
- ZNF524 (zinc finger protein 524)
- CADM3 (cell adhesion molecule 3)
- C9orf43 (chromosome 9 open reading frame 43)
- SLC1A2 (solute carrier family 1 member 2)
- GPR87 (G protein-coupled receptor 87)
- TRIP12 (thyroid hormone receptor interactor 12)
- FAM131C (family with sequence similarity 131 member C)
- OAF (out at first homolog)
- MAK16 (MAK16 homolog)
- SGSM1 (small G protein signaling modulator 1)
- PRB2 (proline rich protein BstNI subfamily 2)
- IZUMO4 (IZUMO family member 4)
- TBXAS1 (thromboxane A synthase 1)
- TMEM45A (transmembrane protein 45A)
- PCDHA11 (protocadherin alpha 11)
- BRD1 (bromodomain containing 1)
- OPTN (optineurin)
- CITED1 (Cbp/p300 interacting transactivator with ED-rich tail 1)
- GLIPR1 (GLI pathogenesis related 1)
- CEBPA (CCAAT enhancer binding protein alpha)
- FANCM (FA complementation group M)
- UBQLN4 (ubiquilin 4)
- TMED6 (transmembrane p24 trafficking protein 6)
- ARG1 (arginase 1)
- CDCA4 (cell division cycle associated 4)
- TMEM139 (transmembrane protein 139)
- CCDC3 (coiled-coil domain containing 3)
- PLA2G4B (phospholipase A2 group IVB)
- SBSPON (somatomedin B and thrombospondin type 1 domain containing)
- FAM174B (family with sequence similarity 174 member B)
- RHBG (Rh family B glycoprotein)
- PIP4K2A (phosphatidylinositol-5-phosphate 4-kinase type 2 alpha)
- PDCD1 (programmed cell death 1)
- ALDH1A3 (aldehyde dehydrogenase 1 family member A3)
- TNNC1 (troponin C1, slow skeletal and cardiac type)
- MTRES1 (mitochondrial transcription rescue factor 1)
- AGO3 (argonaute RISC catalytic component 3)
- RPL7A (ribosomal protein L7a)
- SLC61A1 (solute carrier family 61 member 1)
- ATP5ME (ATP synthase membrane subunit e)
- WDR26 (WD repeat domain 26)
- PTMA (prothymosin alpha)
- ATPSCKMT (ATP synthase c subunit lysine N-methyltransferase)
- MRAS (muscle RAS oncogene homolog)
- CLIP1 (CAP-Gly domain containing linker protein 1)
- SEC24C (SEC24 homolog C, COPII component)
- TMBIM1 (transmembrane BAX inhibitor motif containing 1)
- COA3 (cytochrome c oxidase assembly factor 3)
- DENND1C (DENN domain containing 1C)
- C1orf202 (chromosome 1 open reading frame 202)
- EFCAB8 (EF-hand calcium binding domain 8)
- TMEM253 (transmembrane protein 253)
- FIBCD1 (fibrinogen C domain containing 1)
- GSTK1 (glutathione S-transferase kappa 1)
- CCDC73 (coiled-coil domain containing 73)
- ZSCAN31 (zinc finger and SCAN domain containing 31)
- ZNF630 (zinc finger protein 630)
- MYH11 (myosin heavy chain 11)
- SLC25A39 (solute carrier family 25 member 39)
- SPATA20 (spermatogenesis associated 20)
- STARD3 (StAR related lipid transfer domain containing 3)
- TSNAX (translin associated factor X)
- TRAM1 (translocation associated membrane protein 1)
- SREBF2 (sterol regulatory element binding transcription factor 2)
- SATL1 (spermidine/spermine N1-acetyl transferase like 1)
- ANKUB1 (ankyrin repeat and ubiquitin domain containing 1)
- EFNB3 (ephrin B3)
- KLHL24 (kelch like family member 24)
- TELO2 (telomere maintenance 2)
- UNKL (unk like zinc finger)
- SLC1A5 (solute carrier family 1 member 5)
- SLIT1 (slit guidance ligand 1)
- PTPRO (protein tyrosine phosphatase receptor type O)
- HSP90AA1 (heat shock protein 90 alpha family class A member 1)
- FBXO8 (F-box protein 8)
- NBPF12 (NBPF member 12)
- HIGD1A (HIG1 hypoxia inducible domain family member 1A)
- RPL15 (ribosomal protein L15)
- PKDCC (protein kinase domain containing, cytoplasmic)
- ZNF264 (zinc finger protein 264)
- FGF13 (fibroblast growth factor 13)
- PSMD7 (proteasome 26S subunit, non-ATPase 7)
- ELOB (elongin B)
- PITPNM1 (phosphatidylinositol transfer protein membrane associated 1)
- MAP3K12 (mitogen-activated protein kinase kinase kinase 12)
- TFE3 (transcription factor binding to IGHM enhancer 3)
- ADAT1 (adenosine deaminase tRNA specific 1)
- SHISAL2B (shisa like 2B)
- RPS16 (ribosomal protein S16)
- POU5F1B (POU class 5 homeobox 1B)

Gene set: ZFP36L2
ZFP36 ring finger protein-like 2. This gene is a member of the TIS11 family of early response genes. Family members are induced by various agonists such as the phorbol ester TPA and the polypeptide mitogen EGF. The encoded protein contains a distinguishing putative zinc finger domain with a repeating cys-his motif. This putative nuclear transcription factor most likely functions in regulating the response to growth factors. [provided by RefSeq, Jul 2008] (NCBI Entrez Gene Database, 678)
